# NCOR2 (DataSet_03_193)

Organism: Homo sapiens
Source: KnockTF
Method: differential expression after knockdown or knockout of a transcription factor or cofactor; direction is not given

Most changed genes, in the source's order (500):
NELL2, IFI6, BST2, IFI44L, ASCL1, BLNK, SLC39A7, CHAC1, FGF13, CLIC3, PSAT1, IFI27, RRAGB, H2BC4, HMCN1, PSENEN, SAMD9, PSMB9, NR1D2, SLC7A11, NIPSNAP3A, ADAM2, PCK2, SCUBE2, AKR1C3,
UCA1, TMEM45A, ANKRA2, CMPK2, ZBTB41, ABCA12, WDR47, IGFBP3, H4C8, MUCL1, APOD, AGR3, TRIM23, VAV3, PKIB, SHPRH, IFI44, TFF3, CRISP3, HPDL, ZNF652, STX12, ZBTB6, SASH1, ADAMTS16,
H1-2, PBLD, KIF18A, OXTR, MID1IP1, CAV1, IGF1R, PIBF1, SUCLA2, HINT3, COXFA4L3, CDR2L, TSKU, CDX2, RTP4, TRIM16, H3C2, LOC389765, FOXA1, SLC7A5, NMI, PTTG2, H2AC8, STC2, TLE2,
GDAP1, ID2, LAD1, RLN2, FRAT1, STT3A, IFITM1, KLHL28, CHD1, IGF2R, H2BC17, IFIT3, CBS, DDX43, PANX3, GARS1, PPIL4, RRS1, CENPE, FBXO6, FXYD4, RAVER1, DNAJC3, GBP3, PPM1E,
ZNF559, SHISA2, SULF1, INPP5E, PPP4C, ELOVL2, SELENOM, IL20, INSIG2, SLC6A1, KAT2B, SERTAD3, KDM1B, DNM1, TWSG1, DDX60, CPE, ISG15, SAMTOR, COL3A1, CALCR, SCARNA15, BMP5, SASH3, NUMB,
CEBPG, GABBR2, SYBU, YPEL2, H3C6, PRSS23, ZNF385A, DNAJB14, ETNK1, H2AC17, RAI14, EXTL2, CASKIN2, MYO1F, S100A2, SLC6A9, PKIA, DYNLRB2, HS3ST3A1, PNRC2, ARHGEF6, FHL1, ARL6IP5, JAKMIP1, ANGPTL7,
PHGDH, CXCR4, UGT2B15, P2RX5, UBE2L6, BIK, AARS1, BYSL, ULK1, FLNA, PRDX5, NFKBIZ, ZNF256, LDAF1, GNGT1, C17orf67, MAP3K12, RBMXL1, RND1, LYSMD3, CCDC106, SCO1, ZNF253, NPY1R, NR3C2,
RPP25, DRC10, TGFBI, CAB39L, DHRS3, CS, PSMB8, ERBB2, TMEM191A, TMEM268, CHCHD10, MAD2L2, SPTA1, ARRDC3, NLRP4, ASAH2B, BACE2, PLEC, GRB14, XPOT, CKS2, CNOT12, ELAPOR1, IPO4, GEMIN5,
TPRA1, KPNA5, FICD, FUT1, SARS1, BNIP3L, L1CAM, SCMH1, LGALS3BP, BLMH, CCDC137, PSORS1C3, MARCKS, SIDT2, PUS1, ASS1, KLHL13, FOXI1, CTBS, AMPD2, GDF2, ATRX, ZNF34, PROCR, ERC2,
HLA-B, TRIM21, ST6GALNAC3, ATAD3C, GNE, LAMC1, HECTD3, ASNS, CFD, TRANK1, NACAD, P3H4, ENPP5, TMEM160, PLLP, DEFB1, SCIN, FGD1, MICA, HLA-C, GYS1, PYCR1, LOC100133315, KBTBD4, MYO1A,
ADAMTSL2, MAP3K14, C6orf141, H1-3, HIF1A, OR14J1, KIF3A, ZYX, RFPL3, ST6GAL1, SLC31A2, CRHBP, PIPOX, GALR2, KIT, PPRC1, XAF1, HMGCS1, AGR2, SLC1A5, KRT16, SULT2B1, LHFPL1, IFIT1, OAS1,
NXT2, RBM24, CCDC78, DDIT4, RRM2B, SLC9A7, CHIC2, OAS2, SH3BGRL, RBPMS2, AIFM3, MAPK8IP1, LRP8, HHATL, NHLRC3, BDKRB2, C1orf226, A1BG-AS1, CDK17, CACNA2D3, CTHRC1, IRF9, RNF26, NIPBL, ZNF644,
CD14, TSPOAP1, H2AC6, MACC1, AMOTL2, YWHAH-AS1, NRGN, TXNDC16, RFX7, ADGRD2, KIF26A, ZNF273, JDP2, PCDH19, ZNF703, IGSF9, CHRM5, YPEL3, ZNF148, OR10A5, KLK6, CD163L1, RB1CC1, SPATA12, CD207,
CD83, SHMT2, KLK11, ESPL1, CHTF18, ACAD8, SERPINI1, HMGN5, POM121C, IFI35, POLR1G, UPP1, MYO1E, DHX33, LPAL2, RAB27B, JMJD8, CRIP3, MYEOV, GPNMB, RRN3P3, ZNF780A, ITGAV, HHEX, APPL2,
ROBO1, RUNDC3B, TTK, IFRD2, KRT15, CYP2C8, TEX19, OSR2, PCP4, ORC4, ANP32E, SLC7A1, RTN4RL1, PGM2L1, TRMT6, CCDC126, PRRG1, C5AR1, PEX13, STRN3, AOC2, ADORA2B, EAPP, PCBP4, LMNB1,
OPHN1, DRD1, ASB8, TNNI2, MINPP1, SERTAD1, HOXD8, DPH2, THAP5, HERC5, RASD1, EFCAB7, SP110, HACE1, KCNJ5-AS1, CLCN2, DARS2, TIGD7, ANLN, EFNA5, CALB2, CYP1A1, TIGD6, TUBG1, ERAL1,
TPM4, TEKT2, MEA1, BAMBI, LRRN4CL, IFT74, NKAIN1, MYBL2, SLC1A1, DHRS1, EMILIN3, ARRDC1-AS1, GIMAP2, DDN, TARS1, DONSON, RGS16, DHFR, TXNIP, GRAMD1C, C21orf91, NBEA, RCN1, ARSL, FLII,
ERAP1, NFKB1, CD1D, FCHO1, PCYOX1, AKAP1, UBN1, KCNQ1DN, RWDD4, CARD6, GPA33, CENPB, IMPA2, ZC3H18, ELF1, RPL39L, TET1, CELSR3, NR1H3, SLC9A8, PRKAG3, C9orf152, GKN2, PCDH8, LAMP3,
DNAJC14, SNX16, VPREB3, SCAP, MTHFD2, NEK10, CCL25, ABHD14B, KBTBD12, LOC646903, RNF43, TTLL12, SPRED3, AOX1, SFXN1, MEN1, SGO2, IFITM2, DHRS2, FAIM, PPP3CA-DT, ERP27, BSG, LIN7B, ARID3A,
HAMP, PLXNB3, SH3BP1, GPT2, MAP7D1, CCNG2, BEGAIN, VARS1, CKB, TMEM41B, RGL4, CDC23, FZD7, TMX3, CYB5R4, ERBB4, GBF1, HIGD1A, SNX10, CTF1, GLMP, PM20D2, TMEM185A, BNIP3, BEND3
